Set: BA-65-YU05_1uM
Species: Homo sapiens
Database: Harmonizome dataset NIBR DRUG-seq U2OS MoA Box Gene Expression Profiles
Description: Dose=1uM, 7-(tert-Butyl)-3-(2,5-difluorophenyl)-6-((1-methyl-1H-1,2,4-triazol-5-yl)methoxy)-[1,2,4]triazolo[4,3-b]pyridazine, GABA(A) BZ Site Receptor Antagonists;GABA(A) BZ Site Receptor Agonists targeting GABRA2, GABRA3 (Novartis, 9908880)
Link: https://pubchem.ncbi.nlm.nih.gov/compound/9908880
Set type: drug perturbation
Association: gene-drug perturbation associations by differential expression of gene following drug perturbation
Measurement: gene expression by RNA-seq

Increased expression (7):
NDUFS4, RHOG, TMEM258, C1orf94, FAU, LGALS1, RPS13

Decreased expression (5):
TIAL1, ALDH3B1, ABCF2, STIP1, COL1A1
